Organism: Homo sapiens
Source: Harmonizome dataset DeepCoverMOA Drug Mechanisms of Action
Set type: drug perturbation
Association: gene-small molecule associations by differential expression of gene following small molecule perturbation
Measurement: protein expression by mass spectrometry

High expression (99):
- PCSK9 (proprotein convertase subtilisin/kexin type 9)
- STARD4 (StAR related lipid transfer domain containing 4)
- APOB (apolipoprotein B)
- ABTB1 (ankyrin repeat and BTB domain containing 1)
- SLC38A2 (solute carrier family 38 member 2)
- JAK2 (Janus kinase 2)
- SPTB (spectrin beta, erythrocytic)
- SLC1A3 (solute carrier family 1 member 3)
- PDE9A (phosphodiesterase 9A)
- RNF13 (ring finger protein 13)
- SOX4 (SRY-box transcription factor 4)
- CYP24A1 (cytochrome P450 family 24 subfamily A member 1)
- NDFIP2 (Nedd4 family interacting protein 2)
- RFX3 (regulatory factor X3)
- SAMD4A (sterile alpha motif domain containing 4A)
- SDCBP (syndecan binding protein)
- RETREG1 (reticulophagy regulator 1)
- BMP4 (bone morphogenetic protein 4)
- RHOBTB3 (Rho related BTB domain containing 3)
- PTTG1IP (PTTG1 interacting protein)
- MOSPD3 (motile sperm domain containing 3)
- ZBTB9 (zinc finger and BTB domain containing 9)
- EEIG1 (estrogen-induced osteoclastogenesis regulator 1)
- LMBRD1 (LMBR1 domain containing 1)
- NEBL (nebulette)
- TP73 (tumor protein p73)
- KLHDC8B (kelch domain containing 8B)
- IDI1 (isopentenyl-diphosphate delta isomerase 1)
- NFAT5 (nuclear factor of activated T cells 5)
- PHF1 (PHD finger protein 1)
- ERG28 (ergosterol biosynthesis 28 homolog)
- ELOVL6 (ELOVL fatty acid elongase 6)
- ENTREP3 (endosomal transmembrane epsin interactor 3)
- SLC6A6 (solute carrier family 6 member 6)
- DCAF10 (DDB1 and CUL4 associated factor 10)
- BDNF (brain derived neurotrophic factor)
- CSNK1G3 (casein kinase 1 gamma 3)
- ZCCHC17 (zinc finger CCHC-type containing 17)
- SLC38A12 (solute carrier family 38 member 12)
- YAF2 (YY1 associated factor 2)
- MAP3K12 (mitogen-activated protein kinase kinase kinase 12)
- SRD5A3 (steroid 5 alpha-reductase 3)
- MAP3K6 (mitogen-activated protein kinase kinase kinase 6)
- ARID5B (AT-rich interaction domain 5B)
- MISP3 (MISP family member 3)
- RBMS1 (RNA binding motif single stranded interacting protein 1)
- TTC31 (tetratricopeptide repeat domain 31)
- DNAH1 (dynein axonemal heavy chain 1)
- ADCY6 (adenylate cyclase 6)
- FAM221A (family with sequence similarity 221 member A)
- FGFR1 (fibroblast growth factor receptor 1)
- SLC5A3 (solute carrier family 5 member 3)
- OSCP1 (organic solute carrier partner 1)
- CCDC102A (coiled-coil domain containing 102A)
- FAR1 (fatty acyl-CoA reductase 1)
- HYCC2 (hyccin PI4KA lipid kinase complex subunit 2)
- B9D1 (B9 domain containing 1)
- LIMCH1 (LIM and calponin homology domains 1)
- AIF1L (allograft inflammatory factor 1 like)
- ZZZ3 (zinc finger ZZ-type containing 3)
- PLPP2 (phospholipid phosphatase 2)
- KANK2 (KN motif and ankyrin repeat domains 2)
- GPRC5C (G protein-coupled receptor class C group 5 member C)
- TBC1D16 (TBC1 domain family member 16)
- MRS2 (magnesium transporter MRS2)
- NDRG2 (NDRG family member 2)
- ARHGEF17 (Rho guanine nucleotide exchange factor 17)
- H2AC18 (H2A clustered histone 18)
- AGAP2 (ArfGAP with GTPase domain, ankyrin repeat and PH domain 2)
- FBXO17 (F-box protein 17)
- HMGCS1 (3-hydroxy-3-methylglutaryl-CoA synthase 1)
- SNCA (synuclein alpha)
- CTTNBP2 (cortactin binding protein 2)
- SERINC1 (serine incorporator 1)
- JADE2 (jade family PHD finger 2)
- THEMIS2 (thymocyte selection associated family member 2)
- PLEKHA3 (pleckstrin homology domain containing A3)
- ARHGAP28 (Rho GTPase activating protein 28)
- PHLDB1 (pleckstrin homology like domain family B member 1)
- STARD10 (StAR related lipid transfer domain containing 10)
- RASSF2 (Ras association domain family member 2)
- ZFAND3 (zinc finger AN1-type containing 3)
- ITGB8 (integrin subunit beta 8)
- ATG12 (autophagy related 12)
- PCGF3 (polycomb group ring finger 3)
- TNS3 (tensin 3)
- ZCCHC24 (zinc finger CCHC-type containing 24)
- TGFBR1 (transforming growth factor beta receptor 1)
- DSE (dermatan sulfate epimerase)
- PDCD4 (programmed cell death 4)
- RASGRP2 (RAS guanyl releasing protein 2)
- SLX4IP (SLX4 interacting protein)
- IFITM3 (interferon induced transmembrane protein 3)
- VWA5B2 (von Willebrand factor A domain containing 5B2)
- RSAD1 (radical S-adenosyl methionine domain containing 1)
- UBE3D (ubiquitin protein ligase E3D)
- FAN1 (FANCD2 and FANCI associated nuclease 1)
- ARRB1 (arrestin beta 1)
- CEBPZOS (CEBPZ opposite strand)

Low expression (100):
- FGG (fibrinogen gamma chain)
- CNTRL (centriolin)
- ITGAM (integrin subunit alpha M)
- ANKRD36 (ankyrin repeat domain 36)
- PPP1R15A (protein phosphatase 1 regulatory subunit 15A)
- TTN (titin)
- ARHGDIB (Rho GDP dissociation inhibitor beta)
- VIM (vimentin)
- CCDC112 (coiled-coil domain containing 112)
- SMPD1 (sphingomyelin phosphodiesterase 1)
- MCM9 (minichromosome maintenance 9 homologous recombination repair factor)
- FGA (fibrinogen alpha chain)
- SEMG1 (semenogelin 1)
- PCLO (piccolo presynaptic cytomatrix protein)
- KIAA1210 (KIAA1210)
- HAL (histidine ammonia-lyase)
- ZNRF1 (zinc and ring finger 1)
- SUPT3H (SPT3 homolog, SAGA and STAGA complex component)
- NCKAP1L (NCK associated protein 1 like)
- DNAH6 (dynein axonemal heavy chain 6)
- RGN (regucalcin)
- MSLN (mesothelin)
- FGB (fibrinogen beta chain)
- CHAC1 (ChaC glutathione specific gamma-glutamylcyclotransferase 1)
- GREB1 (growth regulating estrogen receptor binding 1)
- RALGPS2 (Ral GEF with PH domain and SH3 binding motif 2)
- NAAA (N-acylethanolamine acid amidase)
- LCP1 (lymphocyte cytosolic protein 1)
- TRIM29 (tripartite motif containing 29)
- WDR20 (WD repeat domain 20)
- B2M (beta-2-microglobulin)
- CRISPLD2 (cysteine rich secretory protein LCCL domain containing 2)
- TMSB10 (thymosin beta 10)
- ENO1 (enolase 1)
- SLC16A6 (solute carrier family 16 member 6)
- TOR2A (torsin family 2 member A)
- FOSL1 (FOS like 1, AP-1 transcription factor subunit)
- C7 (complement C7)
- ASAH1 (N-acylsphingosine amidohydrolase 1)
- FDXACB1 (ferredoxin-fold anticodon binding domain containing 1)
- ALDH1A1 (aldehyde dehydrogenase 1 family member A1)
- ZNF3 (zinc finger protein 3)
- STX1A (syntaxin 1A)
- PTPRD (protein tyrosine phosphatase receptor type D)
- UPP1 (uridine phosphorylase 1)
- FOXM1 (forkhead box M1)
- ZDHHC12 (zDHHC palmitoyltransferase 12)
- ITGB2 (integrin subunit beta 2)
- CORO1A (coronin 1A)
- RNF8 (ring finger protein 8)
- WASF3 (WASP family member 3)
- HOXB9 (homeobox B9)
- MSANTD2 (Myb/SANT DNA binding domain containing 2)
- ZDHHC8 (zDHHC palmitoyltransferase 8)
- FOXRED2 (FAD dependent oxidoreductase domain containing 2)
- PES1 (pescadillo ribosomal biogenesis factor 1)
- ARSD (arylsulfatase D)
- CR2 (complement C3d receptor 2)
- LRFN4 (leucine rich repeat and fibronectin type III domain containing 4)
- SESN2 (sestrin 2)
- NRP1 (neuropilin 1)
- ODC1 (ornithine decarboxylase 1)
- OXNAD1 (oxidoreductase NAD binding domain containing 1)
- SLC7A11 (solute carrier family 7 member 11)
- RWDD2B (RWD domain containing 2B)
- ZNF22 (zinc finger protein 22)
- NAGS (N-acetylglutamate synthase)
- DNLZ (DNL-type zinc finger)
- CLTCL1 (clathrin heavy chain like 1)
- ZFP36 (ZFP36 zinc finger CCCH-type)
- FBXL6 (F-box and leucine rich repeat protein 6)
- SUMF1 (sulfatase modifying factor 1)
- STC2 (stanniocalcin 2)
- TSLIG3C (tRNA splicing ligase complex subunit 3C)
- SDCCAG8 (SHH signaling and ciliogenesis regulator SDCCAG8)
- UBXN8 (UBX domain protein 8)
- TNNC2 (troponin C2, fast skeletal type)
- MPND (MPN domain containing)
- PET100 (PET100 cytochrome c oxidase chaperone)
- MT-CO1 (mitochondrially encoded cytochrome c oxidase I)
- SLC43A2 (solute carrier family 43 member 2)
- NAGA (alpha-N-acetylgalactosaminidase)
- ZEB1 (zinc finger E-box binding homeobox 1)
- TMPO (thymopoietin)
- FMNL1 (formin like 1)
- STARD13 (StAR related lipid transfer domain containing 13)
- ARMCX5 (armadillo repeat containing X-linked 5)
- SCLT1 (sodium channel and clathrin linker 1)
- ADCY9 (adenylate cyclase 9)
- EVL (Enah/Vasp-like)
- PCK2 (phosphoenolpyruvate carboxykinase 2, mitochondrial)
- SEMA3A (semaphorin 3A)
- ZNF200 (zinc finger protein 200)
- TOMM5 (translocase of outer mitochondrial membrane 5)
- PPT1 (palmitoyl-protein thioesterase 1)
- GLRX (glutaredoxin)
- ITPRIPL1 (ITPRIP like 1)
- HLA-B (major histocompatibility complex, class I, B)
- AP1S2 (adaptor related protein complex 1 subunit sigma 2)
- CDC20 (cell division cycle 20)

Set: Asimadoline
Link: https://pubchem.ncbi.nlm.nih.gov/compound/179340
